Organism: Mus musculus
Source: Enrichr library HDSigDB Mouse 2021
Set type: gene signatures collected for Huntington's disease research
Resource: https://www.hdinhd.org/

Genes (162):
Adcy1 Adgrl3 Ak5 Ankrd34c Aplp2 Arhgdib Arpp21 Astn1 Atp1a3 Atp2a2 B3galnt1 Bend6 Birc6 Bpnt2 Cacnb2 Canx Cd34 Cdh6 Cdk5r1 Cds2 Celsr2 Cep126 Chl1 Clptm1l Cntn1
Coro1a Cox8a Cpe Cpeb4 Cracdl Csrnp2 Cyld Dgkg Dhx9 Disp2 Dnm1 Dock10 Dpp10 Dscam Dynll1 Eif4h Elavl4 Eml4 Faim2 Fnip1 Gabbr2 Gabra1 Gabra3 Ganab Gas2l3
Glg1 Gls Gng3 Gpm6a Gpm6b Gpr155 Gpr6 Gria2 Grin2b Hectd4 Herc2 Hpca Hspa13 Htr5a Ido1 Ina Insig1 Itgav Jcad Kazn Kcna1 Kcnab1 Kcng1 Kcnj3 Kcnj9
Kidins220 Kif1a Krt9 Ktn1 Lamp1 Lingo1 Lmbrd1 Lpl Lrp1b Lrp8 Med16 Mycbp2 Myl12b Napb Ncam1 Ncan Ndufa11 Ndufb7 Ndufs7 Necab2 Nectin4 Nexmif Nf1 Npy1r Nrcam
Nrxn1 Ntng1 Olfm3 Pcdh7 Pcdhb16 Pcp4 Pde10a Pde1b Pdzd8 Penk Pgm2l1 Pik3cd Ppp1r1b Prpf8 Prr36 Ptchd4 Ptpn3 Ptpn5 Ptprn2 Ptprr Ptprs Rab3a Rasgef1a Rasgrf1 Resp18
Rev3l Rftn1 Rgs4 Rgs9 Rims1 Rprm Rundc3b Runx2 Scn1a Scn4b Sema3a Serinc1 Sh3rf2 Shank1 Slc4a7 Slc6a1 Snap25 Snx13 Socs7 Sorl1 Sprn Stac2 Stmn2 Stum Stxbp1
Sulf2 Syn1 Syt1 Syt7 Tmem178b Trpm2 Ttc9b Vps13c Vsnl1 Wdfy3 Wdr37 Wdr44

Gene list: Genes Changed In Astrocytes Of HdhQ111 Vs HdhQ20 PMID32681824
Study: PMID:32681824
